SA-1458026
Homo sapiens, Harmonizome dataset LINCS L1000 CMAP Chemical Perturbation Consensus Signatures

Set type: small molecule perturbation
Association: gene-small molecule associations by differential expression of gene following small molecule perturbation
Measurement: gene expression by L1000 assay

Increased expression (1):
RPS4Y1

Decreased expression (1):
XIC
